CPC014 A549 24H-1391-0741-10.0
Homo sapiens, Enrichr library LINCS L1000 Chem Pert

Set type: genes differentially expressed after treatment with a drug or compound
Resource: https://clue.io/

Up-regulated or higher (79):
LOXL1, PPFIBP2, CEP164, DGCR6L, RAC2, CAV2, RASGRF1, GTF2H2B, CERS4, KCNMA1, LYRM1, EPRS1, NOP14-AS1, CCL11, ITIH4, CGA, MPC2, ANKRD12, IKZF4, PTPRO, CYP2A7P1, ARMC6, IFT122, ZNF329, DNM1L,
IFNGR1, ENPP4, SYK, CCDC106, ATXN10, HSPA1L, CXCR5, CFLAR, RAP1GAP, CREB1, HTR5A, NIPSNAP1, IFNW1, BHMT2, LHCGR, RREB1, HLTF, AP2B1, BAIAP2, ATXN2L, NOC2L, METTL4, HCCS, CLEC10A, FDFT1,
AGO2, CD81, HEXB, PTN, NPHP4, DLEU2, CNPPD1, DTX2, GNG13, PPIA, LOC100170939, LEPR, PRKCI, INTS3, KCND3, ID4, SLC5A6, IL21R, ARID5B, AKR1C3, ITPR1, CLDND1, BBS9, CNOT1, RPAP1,
BTF3P11, HEMK1, COL19A1, EP300

Down-regulated or lower (90):
- PSME2 (proteasome activator subunit 2)
- BEND5 (BEN domain containing 5)
- PLS1 (plastin 1)
- CISD1 (CDGSH iron sulfur domain 1)
- FOLH1 (folate hydrolase 1)
- BMP1 (bone morphogenetic protein 1)
- ALOX12B (arachidonate 12-lipoxygenase, 12R type)
- KLHL22 (kelch like family member 22)
- DFFB (DNA fragmentation factor subunit beta)
- STAT5B (signal transducer and activator of transcription 5B)
- CD7 (CD7 molecule)
- BCAT1 (branched chain amino acid transaminase 1)
- CAPNS1 (calpain small subunit 1)
- H2BC5 (H2B clustered histone 5)
- DEGS1 (delta 4-desaturase, sphingolipid 1)
- ACTB (actin beta)
- CHML (CHM like Rab escort protein)
- CIAO3 (cytosolic iron-sulfur assembly component 3)
- CCNC (cyclin C)
- HLA-DMA (major histocompatibility complex, class II, DM alpha)
- CES3 (carboxylesterase 3)
- AURKA (aurora kinase A)
- GABRG2 (gamma-aminobutyric acid type A receptor subunit gamma2)
- HCG4 (HLA complex group 4)
- GFPT2 (glutamine--fructose-6-phosphate transaminase 2)
- ATP6V1D (ATPase H+ transporting V1 subunit D)
- BABAM2 (BRISC and BRCA1 A complex member 2)
- IKBKB (inhibitor of nuclear factor kappa B kinase subunit beta)
- ATG12 (autophagy related 12)
- ADCY1 (adenylate cyclase 1)
- BLCAP (BLCAP apoptosis inducing factor)
- ALAD (aminolevulinate dehydratase)
- DUSP3 (dual specificity phosphatase 3)
- OXCT1 (3-oxoacid CoA-transferase 1)
- CA7 (carbonic anhydrase 7)
- ARSB (arylsulfatase B)
- ABLIM1 (actin binding LIM protein 1)
- ALOX12 (arachidonate 12-lipoxygenase, 12S type)
- COL4A6 (collagen type IV alpha 6 chain)
- FKBP15 (FKBP prolyl isomerase family member 15)
- ATXN7L1 (ataxin 7 like 1)
- GNB3 (G protein subunit beta 3)
- LSR (lipolysis stimulated lipoprotein receptor)
- LAGE3 (L antigen family member 3)
- TOR1A (torsin family 1 member A)
- CDC16 (cell division cycle 16)
- JMJD6 (jumonji domain containing 6, arginine demethylase and lysine hydroxylase)
- DCAKD (dephospho-CoA kinase domain containing)
- ACOT13 (acyl-CoA thioesterase 13)
- DCAF15 (DDB1 and CUL4 associated factor 15)
- GFI1B (growth factor independent 1B transcriptional repressor)
- ASB1 (ankyrin repeat and SOCS box containing 1)
- DCAF13 (DDB1 and CUL4 associated factor 13)
- PAFAH1B3 (platelet activating factor acetylhydrolase 1b catalytic subunit 3)
- ANKLE2 (ankyrin repeat and LEM domain containing 2)
- MYL9 (myosin light chain 9)
- ADAM5 (ADAM metallopeptidase domain 5 (pseudogene))
- AMD1 (adenosylmethionine decarboxylase 1)
- ADGRB3 (adhesion G protein-coupled receptor B3)
- PARP2 (poly(ADP-ribose) polymerase 2)
- SMYD3 (SET and MYND domain containing 3)
- ACSBG1 (acyl-CoA synthetase bubblegum family member 1)
- FAM149B1 (family with sequence similarity 149 member B1)
- GUCY1A2 (guanylate cyclase 1 soluble subunit alpha 2)
- GK (glycerol kinase)
- ZC2HC1C (zinc finger C2HC-type containing 1C)
- ATXN2 (ataxin 2)
- AQP1 (aquaporin 1 (Colton blood group))
- ANKHD1 (ankyrin repeat and KH domain containing 1)
- CCDC144A (coiled-coil domain containing 144A)
- ABCD3 (ATP binding cassette subfamily D member 3)
- KIFBP (kinesin family binding protein)
- CYP1A1 (cytochrome P450 family 1 subfamily A member 1)
- EED (embryonic ectoderm development)
- TGFBR2 (transforming growth factor beta receptor 2)
- EIF4EBP1 (eukaryotic translation initiation factor 4E binding protein 1)
- ANXA5 (annexin A5)
- GMIP (GEM interacting protein)
- H2AC8 (H2A clustered histone 8)
- PREPL (prolyl endopeptidase like)
- GP2 (glycoprotein 2)
- BCL6 (BCL6 transcription repressor)
- CDKL5 (cyclin dependent kinase like 5)
- CPSF7 (cleavage and polyadenylation specific factor 7)
- SATB1 (SATB homeobox 1)
- GDF2 (growth differentiation factor 2)
- RETREG2 (reticulophagy regulator family member 2)
- DAXX (death domain associated protein)
- CCDC81 (coiled-coil domain containing 81)
- COA1 (cytochrome c oxidase assembly factor 1)
